Gene set: OPLAH
Species: Homo sapiens
Database: Harmonizome dataset CM4AI KOLF21J CRISPRi Gene Perturbation Atlas
Description: 5-oxoprolinase (ATP-hydrolysing). The protein encoded by this gene acts as a homodimer, using ATP hydrolysis to catalyze the conversion of 5-oxo-L-proline to L-glutamate. Defects in this gene are a cause of 5-oxoprolinase deficiency (OPLAHD). [provided by RefSeq, Jun 2012] (NCBI Entrez Gene Database, 26873)
Set type: gene perturbation
Association: gene-gene perturbation associations by differential expression of gene A following perturbation of gene B
Measurement: gene expression by RNA-seq

Increased expression (196):
CCDC87, PAX8, LY86, NT5C1A, TMEM184A, TMEM204, KNG1, HUS1B, FUT3, OR56B1, SCN2B, TEX19, PHKA1, AKR7L, APOH, C10orf105, HS3ST6, LGALS2, ZP2, VNN2, TAS2R5, SLC6A7, NKX2-6, DNAJC5B, SIX3,
TNFRSF13B, LIPC, PLVAP, SELPLG, HRH4, CARD16, POM121C, TNIP3, TCAF2, C11orf87, THRSP, SFTPB, C3orf22, PTGER2, SLC28A2, LONRF3, GRIA2, AZGP1, IGFL4, OR52A5, PLIN1, DPEP2, SCARB2, GJB3, FOXR1,
TMEM89, WDR38, SPATA31G1, HAO2, MT3, ST6GALNAC1, GM2A, ZG16, STMN4, PDC, ABCC12, IQCF2, SQOR, RO60, FAM90A12, EXOC1L, SMIM43, H3C14, GARIN6, CFAP206, DUSP29, TCIM, TOMT, SMPX, SAG,
MYH13, OR11A1, LRIT3, TMCO2, IDO1, IDO2, CBLN2, OR7C1, TNFRSF17, PGC, SLC45A2, OR52E4, FAM228A, HTR3B, SDR16C5, CNTN3, ROPN1, GPR132, OR2D3, OOSP1, TFPI, ZNF835, FAM209B, COX6A2, MAB21L2,
IL36R, SERINC4, EMX2, FAM163A, OR9A4, FATE1, OTC, MR1, TM2D1, NEUROG1, ITGBL1, KCNC2, HSF4, ISL2, COMP, ADAM18, OTP, KCNA1, RGS4, LHX2, GNA15, LHX5, SOSTDC1, NR5A1, VAV1,
PTPN22, HLA-DQA1, IGF1, TEX12, PCDHA11, KLK11, PLGLB2, NUTM2F, CLEC2A, ADRA1B, FGF7, TGM6, TAS2R41, SPDEF, PRG2, GPRC5A, CEACAM20, RNASE7, FOXG1, RAMP3, APOL5, S100A5, EPX, TMCO5A, IL2RA,
ADGRF4, CRYAA, RNF224, PCNX4, SPRED1, SLC17A6, PCDHB9, MTSS2, U2SURP, EMC9, S100A11, LNPK, PRXL2A, RANBP9, PDE5A, SETDB2, FAXC, SP2, PLA2G2C, ZPLD1, SESN3, AMMECR1, ATP6V0A2, GPR160, HRCT1,
CEP170, SLC38A8, UBA3, INO80, CCDC146, CSTPP1, PKD1L3, LDHA, FOXH1, FICD, TCF3, CCDC180, NUP37, CRYZL1, MBNL2, CHST3, KIFBP, NRF1, RPS6KA6, FAM162B, GPR78

Decreased expression (94):
RIPPLY2 BDKRB2 BMPER ACTA1 NUDT4B NOTCH4 CDCP2 GPR75 TUBA3D ACTR3C CMPK2 PIWIL3 STARD6 F5 TJP1 TNMD ISLR2 PIGP TTLL2 PDE7B COL15A1 FN1 KCNJ8 IQCK FAM110D
TNFRSF6B SRPRB PDE6A CD6 KCNK7 TMEM196 OGFR KCND3 LGALS14 MAGEL2 STRIT1 KCNA7 ADAM12 SMIM47 EPCIP OR52N4 CTSF NT5DC4 OR56A1 ERICH6B TMED3 ENTPD4 RRS1 BRME1 KLK7
MAP3K4-AS1 COQ7 SCN4B NLGN4X LSM4 KCNH6 SMPD3 SPSB4 LSAMP LRRC27 EDA ZNF540 SPON2 NACAD ZNF582 FAM169A CMTM3 SNED1 SULT1A1 STXBP5 ALDH18A1 HSF5 MGAT3 ZNF536 TMEM135
ZNF93 HNRNPL BTBD8 GAB3 SRPX LEKR1 VSTM2B DHRSX PDZRN3 CD40 WFDC2 P3H4 DHX58 CWC15 MYO1D NAPEPLD DSTYK UNC5B ITPA
